Gene set: CPC006 MCF7 6H-manumycin a-10.0
Species: Homo sapiens
Database: Enrichr library LINCS L1000 Chem Pert
Set type: genes differentially expressed after treatment with a drug or compound
Resource: https://clue.io/

Up-regulated or higher (154):
ERGIC3 PPARG SPIDR CTBP2 PRPF18 CYP2J2 NUSAP1 SNX6 CASKIN2 ALDOB CRCP ADH5 CDH15 ASAH1 RITA1 FGF5 LOX C6orf62 APOC4 GRN SPACA9 C11ORF48 HOMER2 KAT7 ADCY2
KNL1 ZNF586 AMT GDI2 UBE2C PKP3 NOP16 DNAH9 EPOR EZH1 HERC6 CCR9 DICER1 MBNL2 AURKA MIA2 SLC27A3 ELL CNTN1 CNGB3 DTL CHRNA9 TBC1D1 CDHR1 CHAF1B
AKR1B1 BRCA2 PTK2B NREP AMZ2 HIGD1B CD40 ANXA2P1 KLHL21 RHOV CCR3 ACTG1 LOXL1 CHD1L ELAVL1 CLN3 FAM131B CRY2 ANXA2P2 UBQLN2 IGHM C2CD5 GFI1 CPNE6 HNF4G
AKAP8L SH3BP5 DDX28 PRY ADCYAP1 DCLK1 CTSS CD81 EP300 ANKRD12 GPC1 UBE3B FBXL12 REG1CP ATP1A1 KHDRBS3 ENSA CPD AP2S1 MELK HEMK1 GRID2 ARL4C ARHGEF3 SMNDC1
GOLGA2 APOL1 HSPH1 ITGA4 ARFRP1 PODNL1 HSP90B1 AKAP9 STIMATE BSPRY ATN1 ELAC2 ABCA5 STXBP2 PPCDC MAIP1 CLDN7 FAM149B1 NABP1 SMC1A LYRM1 TMEM258 APOE COX16 HNRNPAB
VWA7 CNTNAP2 DAZAP2 SYNGR3 FOXC2 ERLIN1 FNBP1 TRIM13 APOH PPP1CC ANP32A ADAM10 COG7 ASRGL1 CEP68 MPC2 AASS HEG1 FSCN1 PTPN1 CCL25 C5 CLU CFH CACYBP
ERG CYLD ATRX CDC40

Down-regulated or lower (111):
- ABHD2 (abhydrolase domain containing 2, acylglycerol lipase)
- ACTR5 (actin related protein 5)
- ADAMTS7 (ADAM metallopeptidase with thrombospondin type 1 motif 7)
- ADCY9 (adenylate cyclase 9)
- ADK (adenosine kinase)
- ADO (2-aminoethanethiol dioxygenase)
- AFM (afamin)
- AIF1 (allograft inflammatory factor 1)
- ALDH9A1 (aldehyde dehydrogenase 9 family member A1)
- ALDOA (aldolase, fructose-bisphosphate A)
- ALDOC (aldolase, fructose-bisphosphate C)
- ANO10 (anoctamin 10)
- APMAP (adipocyte plasma membrane associated protein)
- APRT (adenine phosphoribosyltransferase)
- AREG (amphiregulin)
- ARID5B (AT-rich interaction domain 5B)
- ARL6IP4 (ARF like GTPase 6 interacting protein 4)
- ASAH1 (N-acylsphingosine amidohydrolase 1)
- ASB1 (ankyrin repeat and SOCS box containing 1)
- ASB8 (ankyrin repeat and SOCS box containing 8)
- ASGR1 (asialoglycoprotein receptor 1)
- ASMT (acetylserotonin O-methyltransferase)
- ATIC (5-aminoimidazole-4-carboxamide ribonucleotide formyltransferase/IMP cyclohydrolase)
- ATP2A3 (ATPase sarcoplasmic/endoplasmic reticulum Ca2+ transporting 3)
- ATP9A (ATPase phospholipid transporting 9A)
- BABAM2 (BRISC and BRCA1 A complex member 2)
- BCL6 (BCL6 transcription repressor)
- BMP7 (bone morphogenetic protein 7)
- BRD3OS (BRD3 opposite strand)
- BRF2 (BRF2 general transcription factor IIIB subunit)
- CASP10 (caspase 10)
- CCDC33 (coiled-coil domain containing 33)
- CCDC40 (coiled-coil domain 40 molecular ruler complex subunit)
- CD3G (CD3 gamma subunit of T-cell receptor complex)
- CD4 (CD4 molecule)
- CLEC1B (C-type lectin domain family 1 member B)
- CLEC2B (C-type lectin domain family 2 member B)
- CLINT1 (clathrin interactor 1)
- COMT (catechol-O-methyltransferase)
- COPB2 (coat protein complex I subunit beta 2)
- COX7A2 (cytochrome c oxidase subunit 7A2)
- CTRL (chymotrypsin like)
- CTSD (cathepsin D)
- CTSE (cathepsin E)
- CTTN (cortactin)
- DCP1A (decapping mRNA 1A)
- DCPS (decapping enzyme, scavenger)
- DDX27 (DEAD-box helicase 27)
- DIMT1 (DIM1 rRNA methyltransferase and ribosome maturation factor)
- DNAJA2 (DnaJ heat shock protein family (Hsp40) member A2)
- DSP (desmoplakin)
- DUSP14 (dual specificity phosphatase 14)
- DYRK1B (dual specificity tyrosine phosphorylation regulated kinase 1B)
- EBP (EBP cholestenol delta-isomerase)
- EFCAB14 (EF-hand calcium binding domain 14)
- EGFR (epidermal growth factor receptor)
- ELK4 (ETS transcription factor ELK4)
- ETF1 (eukaryotic translation termination factor 1)
- EYA2 (EYA transcriptional coactivator and phosphatase 2)
- FBLN2 (fibulin 2)
- FERMT2 (FERM domain containing kindlin 2)
- FZD1 (frizzled class receptor 1)
- GLRX3 (glutaredoxin 3)
- GNPAT (glyceronephosphate O-acyltransferase)
- GPAA1 (glycosylphosphatidylinositol anchor attachment 1)
- GPD2 (glycerol-3-phosphate dehydrogenase 2)
- GPR161 (G protein-coupled receptor 161)
- GPR88 (G protein-coupled receptor 88)
- HLA-DRA (major histocompatibility complex, class II, DR alpha)
- IGF2R (insulin like growth factor 2 receptor)
- IGSF3 (immunoglobulin superfamily member 3)
- IKBKE (inhibitor of nuclear factor kappa B kinase subunit epsilon)
- INHBA (inhibin subunit beta A)
- IREB2 (iron responsive element binding protein 2)
- ISL1 (ISL LIM homeobox 1)
- JMJD6 (jumonji domain containing 6, arginine demethylase and lysine hydroxylase)
- LEPR (leptin receptor)
- MNAT1 (MNAT1 component of CDK activating kinase)
- MTCL1 (microtubule crosslinking factor 1)
- MYO10 (myosin X)
- NCAPD3 (non-SMC condensin II complex subunit D3)
- NRXN2 (neurexin 2)
- PCM1 (pericentriolar material 1)
- PDE4DIP (phosphodiesterase 4D interacting protein)
- PPP2R5B (protein phosphatase 2 regulatory subunit B'beta)
- PRAMEF11 (PRAME family member 11)
- PRAMEF12 (PRAME family member 12)
- PRUNE1 (prune exopolyphosphatase 1)
- SFI1 (SFI1 centrin binding protein)
- SFN (stratifin)
- SGF29 (SAGA complex associated factor 29)
- SNTB2 (syntrophin beta 2)
- SPAG7 (sperm associated antigen 7)
- TMEM230 (transmembrane protein 230)
- TRAPPC6A (trafficking protein particle complex subunit 6A)
- TUBB6 (tubulin beta 6 class V)
- USP14 (ubiquitin specific peptidase 14)
- WIPF2 (WAS/WASL interacting protein family member 2)
- YRDC (yrdC N6-threonylcarbamoyltransferase domain containing)
- ZNF362 (zinc finger protein 362)
- ZNF451 (zinc finger protein 451)
- ZNF783 (zinc finger protein 783)
- ZNF787 (zinc finger protein 787)
- ZNF79 (zinc finger protein 79)
- ZNHIT2 (zinc finger HIT-type containing 2)
- ZNHIT3 (zinc finger HIT-type containing 3)
- ZNHIT6 (zinc finger HIT-type containing 6)
- ZSCAN12 (zinc finger and SCAN domain containing 12)
- ZSCAN16 (zinc finger and SCAN domain containing 16)
- ZYX (zyxin)
- ZZEF1 (zinc finger ZZ-type and EF-hand domain containing 1)
